Organism: Homo sapiens
Source: Enrichr library Disease Perturbations from GEO
Set type: genes differentially expressed in disease samples or models against controls
Resource: http://www.ncbi.nlm.nih.gov/geo/

Up-regulated or higher (212):
ABHD17A, ACTA2, ACTG1, ACTN4, ADAP1, ADIPOR2, ALDOA, ALDOC, AMPD2, ANXA6, APBA2, APOD, ARPC5L, ARPP21, ASNS, ATF4, ATP5F1A, ATP5F1B, ATP5MF, ATP6V1E1, ATP6V1H, B3GAT1, BEX3, C11orf68, C14orf132,
C1orf216, CAB39, CABP1, CADPS2, CALM2, CALY, CBX7, CCT4, CCT7, CDH18, CFL1, CHCHD2, CHGA, CHN1, CKB, CLASRP, CLIP3, CNP, COX4I1, COX5B, COX6B1, COX6C, CSRP1, CST3, CSTPP1,
CUEDC2, CUTA, CYB5R3, CYP46A1, DCTN2, DDAH1, DNAJC7, DNM1, DPP8, DYNLRB1, ECHS1, EEF1G, EEF2, EIF1, EIF3I, EIF4A1, ENO2, ETNPPL, FAM168B, FAM171A1, FAU, FOXO3, FTL, GABBR2, GABRB1,
GANAB, GAPDH, GARS1, GDF1, GLS2, GLUD1, GNAS, GNG3, GPX3, GPX4, GSTO1, HBA1, HBB, HMGN2, HOPX, HSPA1A, ITM2C, KBTBD11, KCNJ4, KCNS1, LGALS1, LRRC47, MAGED1, MAPK10, MDH1,
MPP1, MT1E, MT1H, MT1HL1, MT2A, MT3, NARS1, NDN, NDRG1, NDRG3, NDUFA3, NDUFB2, NDUFS3, NDUFS7, NEFH, NEFM, NELL2, NGRN, NISCH, NOMO2, NOP53, NUAK1, PACSIN2, PADI2, PAQR6,
PARK7, PCBP1, PCSK1N, PFDN5, PFKM, PFN2, PGAM1, PI4KAP1, PLP1, PMP22, PPP1R11, PPP1R3C, PRKCZ, PRMT1, PSMD2, PTMAP5, PTPRO, PUF60, PVALB, RAC1, REEP2, RGS2, RIMS3, RNF187, RPL11,
RPL15, RPL18AP3, RPL19, RPL23A, RPL24, RPL3, RPL35, RPL37A, RPL4, RPL7A, RPLP0, RPS11, RPS18, RPS28, RPS9, RPSA, RTL8C, RTN3, RUSC1, SCG2, SCNM1, SCRG1, SEPTIN7, SIRT2, SLC25A3,
SLC25A5, SLC38A1, SLC66A2, SNHG32, SNN, SNPH, SNURF, SORL1, SPARCL1, SPOCK1, SRGAP3, SRSF4, STARD7, STRAP, TAGLN, TAGLN3, TFRC, THY1, TMSB10, TNS3, TOMM7, TRIM44, TSC22D1, TTC1, TTR,
TUBA4A, UBB, UBC, UQCRH, URGCP, VAMP1, VAPA, VPS35, VSNL1, XIST, ZBTB16, ZNF365

Down-regulated or lower (388):
ARGLU1, GUCY1A1, SYP, VAMP2, CAP2, SELENOW, CD74, TRMT112, GNB1, BTBD3, NDUFB1, LIPA, LRRC8D, ARPC5, CALM1, TM2D3, UBE2N, FKBP1A, CYCS, PRKCB, KCNB1, AGPAT5, AGAP1, LMO3, CAMTA1,
RAPGEF5, DNAJC6, RPL27A, CDC50A, CACNG3, PCP4, GABRA1, TMSB4X, CNOT7, NBEA, CA11, DYNLL1, RAP2A, RPS23, LASP1, PTGES3, CD63, MLF2, GABBR1, YWHAB, MEAF6, CREG1, PPP2CA, APLP1, MARCKS,
HSPA8, NUCKS1, RAB11FIP2, MAT2B, SERINC3, APP, C11orf58, SYT17, OPHN1, HLA-DRB1, ARHGEF3, LRRTM2, TSPAN13, SRP9, FBXW12, GFAP, ITM2B, TJP2, ATP6AP2, NCDN, CADM1, RPS27, BNIP3L, HNRNPH1, SARAF,
RPS12, SPIN1, EGR3, UBE2E1, NBPF10, HPCA, PGRMC1, ZBTB38, UBA52, ROGDI, NPY, DIRAS2, ATP6V1F, PDE2A, CRYM, THBS2, HSPH1, PIP5K1C, LDHB, EID1, PABPC3, LIMCH1, SHC3, GABRA5, MRTFB,
SST, DKK3, PAPSS1, PRKACB, SATB1, PTS, AASDHPPT, RPS29, NPIPA1, SERINC1, ERH, CHL1, UQCRFS1, WDR47, MORF4L1, RPH3A, MIR124-1HG, DBNDD2, KIFAP3, GRIA2, EIF4A2, SLC17A7, MYT1L, ATP1A3, SERINC5,
RRAGA, TSPYL4, NBPF14, ASTN1, MORF4, DYNC1H1, SPP1, PJA2, FABP7, ATP5PF, MMD, ATP2B1, CLDND1, RPS27A, CTNND2, NUCLEOLIN, KIF3A, SH3BGRL, SCG5, HLA-DRB5, HLA-DRA, YWHAZ, ACTR10, PCDHGA5, ARPP19,
RTN1, MOG, NPIPB5, OAT, CLSTN1, GPM6A, SUMO2, MOBP, SRP14, RCN2, NUDT11, TPPP3, PRNP, PFN1, RPL39, DYNC1I2, HINT1, RPS7, CHMP5, DYNC1I1, RPS20, SUMO4, GDI2, ATP8A1, KIT,
ATP6V1G2, RPL28, COX6A1, AP2M1, ATP5PB, STX1A, ENPP2, RPL37, MATR3, PEA15, BANF1, UBQLN2, VBP1, UFC1, SETD5, PI4KA, RPRD2, CEP15, ACTB, DDX5, KLK6, PPIA, MORF4L2, NLRP1, MID1IP1,
SCHIP1, TBCA, BEX1, ATP5ME, ARL6IP5, SECISBP2L, SUB1, HNRNPU, RPL9, ATP1A2, RPS15A, PPA1, CDKN1B, BASP1, IFITM3, NDUFC2, GABARAPL2, C3, RNF13, RPL30, CALM3, PSMA6, EPB41L3, TSPYL1, NDUFB4,
RAB5B, BSN, TUBA1C, TERF2IP, RHOA, GHITM, RAPGEF4, LY6H, RPL26, RGPD8, HNRNPH2, PTGDS, PLPPR4, RAB40B, CAMLG, A2M, COPG2IT1, SH3BP5, PCDH17, GAP43, ZNF91, RPS25, WBP2, GNG10, ACTR3,
LOC399491, OSBPL1A, KLHL2, HERC1, KIF21B, CA2, CELF2, NEFL, RPL27, STMN2, TM9SF2, HMGN3, B2M, OMG, TUBB4B, WASF1, SNAP25, NRN1, ATP1B1, DGKZ, AP3S1, CIT, GPI, MARCHF6, USP32P2,
SERPINI1, RPL6, TXNL1, CAMTA2, PPP3CA, HNRNPA1P10, PNMA1, HNRNPA2B1, ATP1A1, UBE2B, YWHAH, PCMT1, FABP5, PREPL, MTCH1, ZBTB18, CD9, ENC1, KCNK1, OAZ1, REEP1, OSBPL8, HNRNPA1, HSP90AB1, NDUFA5,
AKAP11, TPT1, HSP90AA1, PEG3, RPL13AP6, SCN3B, BMERB1, NAP1L2, CBR1, COXFA4, RAD21, MCTP1, SELENOP, PRKAR1A, NCOA4, LDHA, HLA-B, SLC30A1, KIF5C, RPL8, RFPL1S, ATXN1, CDK17, EIF1B, CRYAB,
PIK3R1, BNIP3, ERC2, RNF11, POMP, RAN, R3HDM1, SNCA, UGT8, PRKAR2B, GET1, SV2B, NBPF15, EFHD2, RAB3A, UBA1, MAST3, GJA1, RPL31, ARL6IP1, MBP, HLA-DRB3, ZMIZ1, RPL34, HMGB1,
FAM3C, NDUFA1, GNAI1, RTN4, COX7C, MAP2K1, UQCR11, CXCL10, TUBB4A, PKD1P1, NPTN, MIR1244-3, EVI2A, CCNI, RHOB, RPS3, FGF13, NDFIP1, CYFIP2, RPS3A, CD81, EHD3, WSB2, PLEKHB2, CHST1,
CALB1, SNX27, DNAJA1, DAZAP2, PKM, BCL2L2, GNAO1, ABCA8, DBI, ST18, CRMP1, FAM131A, HNRNPK

Gene set: bipolar disorder DOID-3312 human GSE5392 sample 573
Study: GSE5392
